Organism: Homo sapiens
Source: Enrichr library LINCS L1000 Chem Pert Consensus Sigs
Set type: genes differentially expressed after treatment with a drug or compound
Resource: https://maayanlab.cloud/sigcom-lincs/#/Download

Up-regulated or higher (248):
ABCG2 ACD ACTG2 ADAMDEC1 ADAP2 ADD3 ADGRE1 AKAP12 AKR1B1 AKR1B10 AKR1C1 AKR1C2 AKR1C3 ALOX15B AMDHD2 ANO1 ANPEP ANXA10 ATF5 ATP6V0E1 BCHE BID BMP2K C1GALT1C1 C1QA
C1QB C1S C3 CASP10 CASP2 CCL13 CCL18 CCL19 CCL2 CCL8 CCN3 CCNE1 CD163 CDH1 CFH CHST11 CILP COL1A2 COL21A1 COL3A1 CPM CTNND1 CTSC CTSL CTSV
CTSZ CXCL2 CXCL5 CXCL8 CXCR4 CYP26B1 DMD DPP4 DUSP6 EDN3 EGFL6 EGR2 EGR3 EIF4G1 EIF5A EPB41L3 ESR1 F13A1 F2RL1 FABP4 FABP5 FAR2 FBLN2 FGL2 FHL2
FNDC3B FOSB FRZB FTH1 FZD5 GALC GAS1 GAS6 GCLC GCLM GLRX2 GMIP GOLGA8H GREM1 HELLS HERC5 HMGA1 HMGA2 HMOX1 HNRNPAB HOXB6 HOXB7 HS3ST3A1 HSPA1A HSPB8
IER5 IFI6 IFIT1 IGF2BP3 IGLL1 IKBKE IL13RA2 IL16 IL1R1 IL27RA INHBA IQGAP2 ITGA5 ITGAM ITM2A ITM2C JMJD6 KCNJ2 KLF6 KLK5 KYNU LAMA3 LAMC2 LAP3 LCN2
LDOC1 LGALS3 LGALS3BP LGALS8 LRRFIP1 LSM5 LXN MAGEA1 MAGEA12 MAGEA4 MAGEB2 MAP7 MCM10 MDFIC ME2 MGP MLLT11 MME MMP1 MMP12 MMP9 MSH6 MSX1 MT1F MT1M
MT1X MYLK MYOF NAAA NDN NFKBIA NID2 NQO1 NR1H3 NR3C1 NT5E OAS3 OLFML2B P2RY14 PAPSS2 PARP12 PAX6 PCNA PCOLCE2 PCSK5 PDZRN3 PERP PHF11 PIP PLIN2
PLPP2 PLXNC1 PMP22 POLR3G POPDC3 POSTN PPARG PROCR PRPF4 PSMD11 QPCT RAB25 RAB29 RBMS1 RELB RND3 RNF128 RPS4Y1 S100A11 SCG2 SELPLG SERPINA1 SERPING1 SGK1 SH3BP4
SIGLEC1 SLC20A1 SLC25A14 SLC27A6 SLC38A6 SLC39A8 SLC46A3 SLC7A7 SLC9A6 SNTB2 SNX10 SOAT1 SOCS3 SPARCL1 SPATS2L SQOR SQSTM1 SRPX SRSF6 ST3GAL5 ST8SIA4 STIMATE SULT1A1 SUSD6 TCTA
TDO2 TFPI TFRC TGFBI THAP11 TMEM176A TMEM176B TNFSF4 TP53I3 TPM2 TRPV2 TSPAN8 TUBA4A TUBB4B TUBB6 TXN TXNRD1 UBE2E3 UCP2 USP6NL VSIG4 WWTR1 ZFP36

Down-regulated or lower (248):
SNCA, LTF, FKBP10, NKX3-1, ADIRF, ELF3, KCNK1, SUSD4, AKAP8L, FGFBP1, TSPAN7, PDHX, ALCAM, KIF20A, PLK1, PRKCA, GLUL, PIN1, NELL2, S100P, UBE2S, GZMA, MKNK1, CCNB1IP1, HLA-DQA1,
PLEKHJ1, CNTNAP2, IRF8, FGFR3, TNF, PPP3CA, SDC2, CLIC4, IDH2, AHSP, ASS1, HERPUD1, HNRNPA1, MACF1, GNAS, PPP1R3C, SERPINE2, FLNB, CKB, EXOSC4, CEBPD, PRAF2, CD8A, PLA2G2A, NDRG1,
AKAP13, TAGLN2, BLNK, DLD, SERF2, PCSK6, SLC75A1, SLC6A8, REG1A, YME1L1, ST6GAL1, CD79A, SLC30A9, PEA15, UAP1, SDF2L1, TGFBR2, MDK, RALA, ARG2, DHCR7, VEGFA, GBP2, GRWD1, IL2RB,
GOLIM4, DLST, S100A14, TST, BSG, SLC2A1, PDIA3, IKZF1, TMEM50B, NREP, CCDC85B, NDRG2, CBY1, EHD1, SERPINI1, RALGDS, SELENBP1, CRBN, SYBU, CDC20, RNF10, PGAP3, RFC5, DSG3, P4HTM,
DMAC2L, GLUD1, CCL5, HTRA1, BAMBI, SEMA3F, SORT1, CLIC3, EVL, PNMT, PLEKHF2, FLRT3, ST6GALNAC2, GLUD2, MPST, MYO6, SEMA4C, DEPTOR, PEG10, IMPDH2, FXYD3, MAVS, UGT2B15, GPX1, LBH,
TUBB2B, JCHAIN, AGT, PDAP1, CLDN7, OBSL1, SLC19A2, SCUBE2, CCNB2, MYO5C, SEC11A, SUN2, EXTL2, EHD4, TNNT1, PAN2, PDCD4, YPEL1, DNAJC12, MAL, HSD17B7, CEP57, KMT5B, BIRC5, ESRP1,
PTK2, ZFYVE9, GZMK, LRIF1, APOBEC3B, ERBB2, FBXO3, F3, S100A4, TIMM22, DDIT4, ALDH4A1, BEX1, S100A9, ALDOC, DCAF11, HSPB7, ALAS2, CD27, PCMTD2, BBOF1, ZMIZ1, QSOX1, SMAD3, GALNT3,
MB, KYAT3, LMAN1, SUPV3L1, S100A8, ENO2, CAPNS1, GABRP, RBL2, HSD17B6, EPHB4, NPY1R, PRMT1, PYCR1, EPS8L2, DNAJB6, CLSTN1, HIRA, TPST2, MARCKSL1, TFF1, IRF6, SLC4A1, UBE3B, SSBP2,
CNN3, TRAPPC3, PRP4K, MXRA7, CEMIP, ALDH6A1, RSRP1, MALT1, ARHGEF10, PRF1, PAK4, EFNA1, NDST1, FKBP11, KRT13, KLRD1, HMGN1, ITPKB, PDE2A, GRB7, LCK, SLC7A5, NR1D2, LPAR6, PRR15L,
CAP2, CRELD2, EHF, DPYSL2, SYNE2, HMMR, GANAB, POLB, NT5DC2, NAT1, RET, CFB, AGO3, PER3, VLDLR, KLF9, DDOST, ARNT2, USP3, ZNF264, ASNS, ATXN10, CSRP1

Set: K-145
